# nifuroxazide

Organism: Homo sapiens
Source: DSigDB
Evidence: expression signature from Connectivity Map microarrays

Down in HL60 cells (25):
ADM, ARG1, BNIP3, CCNE2, CD300A, CYP1B1, HILPDA, HMGCS1, INSIG1, NCF1, NCF1B, NCF1C, PANX1, PLIN2, PLOD2, RGS1, RGS13, SLC16A3, SLC2A5, SLC6A8, SQLE, TBC1D30, TIPARP, TMEM45A, ZNF395

Up in MCF7 cells (31):
CCN2, MAFF, AKR1C2, AKR1C3, DDIT3, DDIT4, PMAIP1, AKR1C1, VEGFA, SLC7A11, ABHD4, ID1, INHBE, KLF6, VLDLR, HMOX1, GCLM, EGR1, DUSP1, MAFG, ABCC3, CCN1, GDF15, JUN, GADD45A,
NUPR1, OSGIN1, ATF3, CHAC1, TXNRD1, TRIM16

Down in PC3 cells (2):
CYP1B1, IL1B

Up in PC3 cells (3):
DDIT4 HMOX1 PTHLH
